Gene set: LJP005 MDAMB231 3H-radicicol-1.11
Species: Homo sapiens
Database: Enrichr library LINCS L1000 Chem Pert
Set type: genes differentially expressed after treatment with a drug or compound
Resource: https://clue.io/

Up-regulated or higher (43):
- BASP1 (brain abundant membrane attached signal protein 1)
- VWF (von Willebrand factor)
- HEY1 (hes related family bHLH transcription factor with YRPW motif 1)
- ID1 (inhibitor of DNA binding 1)
- TFF3 (trefoil factor 3)
- CHORDC1 (cysteine and histidine rich domain containing 1)
- JMJD6 (jumonji domain containing 6, arginine demethylase and lysine hydroxylase)
- CDH3 (cadherin 3)
- NGRN (neugrin, neurite outgrowth associated)
- C1orf115 (chromosome 1 open reading frame 115)
- PLIN2 (perilipin 2)
- REG1A (regenerating family member 1 alpha)
- HSPH1 (heat shock protein family H (Hsp110) member 1)
- GABRP (gamma-aminobutyric acid type A receptor subunit pi)
- GSTT1 (glutathione S-transferase theta 1)
- BAG3 (BAG cochaperone 3)
- MMP12 (matrix metallopeptidase 12)
- DNAJA1 (DnaJ heat shock protein family (Hsp40) member A1)
- TACSTD2 (tumor associated calcium signal transducer 2)
- SPINK1 (serine peptidase inhibitor Kazal type 1)
- HSPA6 (heat shock protein family A (Hsp70) member 6)
- HSPA8 (heat shock protein family A (Hsp70) member 8)
- HSP90AA1 (heat shock protein 90 alpha family class A member 1)
- EFHD1 (EF-hand domain family member D1)
- HSPA1A (heat shock protein family A (Hsp70) member 1A)
- DSP (desmoplakin)
- DNAJB1 (DnaJ heat shock protein family (Hsp40) member B1)
- HSP90AB1 (heat shock protein 90 alpha family class B member 1)
- CD93 (CD93 molecule)
- ACSL3 (acyl-CoA synthetase long chain family member 3)
- H2BC8 (H2B clustered histone 8)
- IFI27 (interferon alpha inducible protein 27)
- IGHM (immunoglobulin heavy constant mu)
- KRT7 (keratin 7)
- POLG2 (DNA polymerase gamma 2, accessory subunit)
- HSPD1 (heat shock protein family D (Hsp60) member 1)
- SFN (stratifin)
- HMOX1 (heme oxygenase 1)
- CD24 (CD24 molecule)
- TUBB2A (tubulin beta 2A class IIa)
- DLK1 (delta like non-canonical Notch ligand 1)
- HSPB1 (heat shock protein family B (small) member 1)
- RGS2 (regulator of G protein signaling 2)

Down-regulated or lower (28):
- ABCC4 (ATP binding cassette subfamily C member 4 (PEL blood group))
- ADRB2 (adrenoceptor beta 2)
- ASS1 (argininosuccinate synthase 1)
- BHLHE41 (basic helix-loop-helix family member e41)
- BMP2 (bone morphogenetic protein 2)
- CD44 (CD44 molecule (IN blood group))
- CDKN2A (cyclin dependent kinase inhibitor 2A)
- CRISP3 (cysteine rich secretory protein 3)
- DCUN1D4 (defective in cullin neddylation 1 domain containing 4)
- DUSP6 (dual specificity phosphatase 6)
- EPHA3 (EPH receptor A3)
- FZD7 (frizzled class receptor 7)
- HBB (hemoglobin subunit beta)
- IER3 (immediate early response 3)
- IFRD2 (interferon related developmental regulator 2)
- LTF (lactotransferrin)
- MAN1A1 (mannosidase alpha class 1A member 1)
- NFIL3 (nuclear factor, interleukin 3 regulated)
- PAN2 (poly(A) specific ribonuclease subunit PAN2)
- PSD3 (pleckstrin and Sec7 domain containing 3)
- PTN (pleiotrophin)
- SELENBP1 (selenium binding protein 1)
- SLC1A1 (solute carrier family 1 member 1)
- SORL1 (sortilin related receptor 1)
- SPRY2 (sprouty RTK signaling antagonist 2)
- TIPARP (TCDD inducible poly(ADP-ribose) polymerase)
- TNFAIP6 (TNF alpha induced protein 6)
- ZDHHC11 (zDHHC palmitoyltransferase 11)
